CPC006 SKM1 6H-qs 11-10.0
Homo sapiens, Enrichr library LINCS L1000 Chem Pert

Set type: genes differentially expressed after treatment with a drug or compound
Resource: https://clue.io/

Up-regulated or higher (108):
- FZD3 (frizzled class receptor 3)
- ASMTL (acetylserotonin O-methyltransferase like)
- FAM149B1 (family with sequence similarity 149 member B1)
- GYS1 (glycogen synthase 1)
- NPHS2 (NPHS2 stomatin family member, podocin)
- TSPAN3 (tetraspanin 3)
- HDAC6 (histone deacetylase 6)
- PRPF18 (pre-mRNA processing factor 18)
- APOOL (apolipoprotein O like)
- APOE (apolipoprotein E)
- ALG12 (ALG12 alpha-1,6-mannosyltransferase)
- CLDN7 (claudin 7)
- XRCC4 (X-ray repair cross complementing 4)
- ARL6IP1 (ARL6 interacting reticulophagy regulator 1)
- LAP3 (leucine aminopeptidase 3)
- TESK1 (testis associated actin remodelling kinase 1)
- CMKLR1 (chemerin chemokine-like receptor 1)
- SH3BP5 (SH3 domain binding protein 5)
- HNRNPAB (heterogeneous nuclear ribonucleoprotein A/B)
- TNK2 (tyrosine kinase non receptor 2)
- FAM153A (family with sequence similarity 153 member A)
- ALDH1A3 (aldehyde dehydrogenase 1 family member A3)
- TP53 (tumor protein p53)
- CTBP2 (C-terminal binding protein 2)
- NRF1 (nuclear respiratory factor 1)
- CHMP1B (charged multivesicular body protein 1B)
- FAM149A (family with sequence similarity 149 member A)
- JUN (Jun proto-oncogene, AP-1 transcription factor subunit)
- PPP2R5B (protein phosphatase 2 regulatory subunit B'beta)
- MVB12B (multivesicular body subunit 12B)
- EPB41L2 (erythrocyte membrane protein band 4.1 like 2)
- EIF4E (eukaryotic translation initiation factor 4E)
- OAZ2 (ornithine decarboxylase antizyme 2)
- DHRS7 (dehydrogenase/reductase 7)
- PDE4DIP (phosphodiesterase 4D interacting protein)
- BCL10 (BCL10 immune signaling adaptor)
- BCKDK (branched chain keto acid dehydrogenase kinase)
- CA4 (carbonic anhydrase 4)
- JPT2 (Jupiter microtubule associated homolog 2)
- CNPY2 (canopy FGF signaling regulator 2)
- UBOX5 (U-box domain containing 5)
- DNASE1L2 (deoxyribonuclease 1 like 2)
- PPIA (peptidylprolyl isomerase A)
- ACAA2 (acetyl-CoA acyltransferase 2)
- CLU (clusterin)
- TRIB1 (tribbles pseudokinase 1)
- ADAP2 (ArfGAP with dual PH domains 2)
- INHBE (inhibin subunit beta E)
- KIRREL1 (kirre like nephrin family adhesion molecule 1)
- ATP2B3 (ATPase plasma membrane Ca2+ transporting 3)
- ATP2C1 (ATPase secretory pathway Ca2+ transporting 1)
- ATRAID (all-trans retinoic acid induced differentiation factor)
- CCR9 (C-C motif chemokine receptor 9)
- AKR1B1 (aldo-keto reductase family 1 member B)
- HEMK1 (HemK methyltransferase 1, mitochondrial release factors N(5)-glutamine)
- CAPG (capping actin protein, gelsolin like)
- ARHGAP35 (Rho GTPase activating protein 35)
- CAP1 (cyclase associated actin cytoskeleton regulatory protein 1)
- EN1 (engrailed homeobox 1)
- KIF18B (kinesin family member 18B)
- NPRL2 (NPR2 like, GATOR1 complex subunit)
- HTR5A (5-hydroxytryptamine receptor 5A)
- ARHGAP33 (Rho GTPase activating protein 33)
- WASHC4 (WASH complex subunit 4)
- BCR (BCR activator of RhoGEF and GTPase)
- NPHS1 (NPHS1 adhesion molecule, nephrin)
- PTK2B (protein tyrosine kinase 2 beta)
- ITM2B (integral membrane protein 2B)
- COPZ2 (coat protein complex I subunit zeta 2)
- GPR22 (G protein-coupled receptor 22)
- LILRB3 (leukocyte immunoglobulin like receptor B3)
- NOS3 (nitric oxide synthase 3)
- ATXN2L (ataxin 2 like)
- CAPN10 (calpain 10)
- CLIP1 (CAP-Gly domain containing linker protein 1)
- HNRNPH3 (heterogeneous nuclear ribonucleoprotein H3)
- BMP3 (bone morphogenetic protein 3)
- AURKA (aurora kinase A)
- CCKBR (cholecystokinin B receptor)
- AQP1 (aquaporin 1 (Colton blood group))
- COMMD8 (COMM domain containing 8)
- CEP72 (centrosomal protein 72)
- SMC1A (structural maintenance of chromosomes 1A)
- C5 (complement C5)
- KAZN (kazrin, periplakin interacting protein)
- MTERF3 (mitochondrial transcription termination factor 3)
- PMAIP1 (phorbol-12-myristate-13-acetate-induced protein 1)
- GAPDH (glyceraldehyde-3-phosphate dehydrogenase)
- TBC1D1 (TBC1 domain family member 1)
- NRG1 (neuregulin 1)
- ACO2 (aconitase 2)
- ENDOU (endonuclease, poly(U) specific)
- METTL16 (methyltransferase 16, RNA N6-adenosine)
- HNF4A (hepatocyte nuclear factor 4 alpha)
- PPFIBP2 (PPFIB scaffold protein 2)
- CDC40 (cell division cycle 40)
- ACOX1 (acyl-CoA oxidase 1)
- ITGA2B (integrin subunit alpha 2b)
- HNRNPA3 (heterogeneous nuclear ribonucleoprotein A3)
- APPBP2 (amyloid beta precursor protein binding protein 2)
- COL4A3 (collagen type IV alpha 3 chain)
- CLCNKB (chloride voltage-gated channel Kb)
- ANKRA2 (ankyrin repeat family A member 2)
- ATXN10 (ataxin 10)
- CCL25 (C-C motif chemokine ligand 25)
- ACSL5 (acyl-CoA synthetase long chain family member 5)
- ATF1 (activating transcription factor 1)
- DIPK2B (divergent protein kinase domain 2B)

Down-regulated or lower (42):
- PIN1P1 (peptidylprolyl cis/trans isomerase, NIMA-interacting 1 pseudogene 1)
- CD7 (CD7 molecule)
- GRK6 (G protein-coupled receptor kinase 6)
- PPIG (peptidylprolyl isomerase G)
- NRTN (neurturin)
- WIPI1 (WD repeat domain, phosphoinositide interacting 1)
- RETREG2 (reticulophagy regulator family member 2)
- KCNJ5 (potassium inwardly rectifying channel subfamily J member 5)
- ATP6V0E1 (ATPase H+ transporting V0 subunit e1)
- TRPM3 (transient receptor potential cation channel subfamily M member 3)
- SMARCC1 (SWI/SNF related BAF chromatin remodeling complex subunit C1)
- PREPL (prolyl endopeptidase like)
- CDH2 (cadherin 2)
- CTTN (cortactin)
- ACRV1 (acrosomal vesicle protein 1)
- IER3 (immediate early response 3)
- CRLF1 (cytokine receptor like factor 1)
- ADGRB3 (adhesion G protein-coupled receptor B3)
- COPB2 (coat protein complex I subunit beta 2)
- AKAP17A (A-kinase anchoring protein 17A)
- BCL2A1 (BCL2 related protein A1)
- DMAC2 (distal membrane arm assembly component 2)
- OPLAH (5-oxoprolinase, ATP-hydrolysing)
- TAF6 (TATA-box binding protein associated factor 6)
- AGXT (alanine--glyoxylate aminotransferase)
- SRCAP (Snf2 related CREBBP activator protein)
- IL1R1 (interleukin 1 receptor type 1)
- AFM (afamin)
- GBE1 (1,4-alpha-glucan branching enzyme 1)
- DENR (density regulated re-initiation and release factor)
- EPB41L1 (erythrocyte membrane protein band 4.1 like 1)
- CREBBP (CREB binding lysine acetyltransferase)
- DNAH3 (dynein axonemal heavy chain 3)
- CCNC (cyclin C)
- RAI14 (retinoic acid induced 14)
- NRSN2 (neurensin 2)
- KCTD14 (potassium channel tetramerization domain containing 14)
- ADK (adenosine kinase)
- CEP135 (centrosomal protein 135)
- CHRNG (cholinergic receptor nicotinic gamma subunit)
- GABBR2 (gamma-aminobutyric acid type B receptor subunit 2)
- AMOT (angiomotin)
